Organism: Homo sapiens
Source: BioGRID ORCS
Library: Avana (CRISPRn, knockout, Cas9)
Format: Pool, negative selection
Genes scored: 17670
Analysis: CERES
Hit criterion: Score.2 (FDR) < 0.05
Study: Meyers RM (2017), PMID 29083409

Hits (2178):
POLR2L, PSMB3, WEE1, RPL12, RAN, YRDC, RPL4, SARS1, PHF5A, TBC1D3C, PSMA3, TXNL4A, PSMA1, FARSB, RPS20, SS18L2, HAUS1, LSM2, PSMD14, POLR2I, GINS2, CDCA8, ESPL1, RACK1, RUVBL1,
EIF3A, UTP4, EIF2S1, PAFAH1B1, ATP6V1B2, NIP7, AIRIM, EEF2, PUF60, SNRPD1, PCBP2, TRMT112, SNRPF, TARS1, POLR1C, RPS11, PRELID1, YARS1, RPL23, AARS1, PSMD7, MASTL, PSMD6, WDR82, MED30,
WDR43, KIF11, CDC123, CCT3, RPL7, TRNT1, SMC2, ATP6V0C, SF1, FAU, SF3A1, NARS1, SNRPB, DTYMK, PSMA6, RPL9, CHMP6, DONSON, NCBP2, RNGTT, SNRNP200, RPA1, KPNB1, HNRNPK, TSR1,
BUB3, POLR3B, TXN, MYC, NCAPG, INTS11, GUK1, ATP2A2, ORC6, CLNS1A, POLR3A, ALG11, DNAJC17, ANKLE2, SRSF2, XPO1, LUC7L3, DYNLRB1, CDC27, RPS15A, POLR2A, RRM2, ZMAT2, DDX55, POLR2E,
MED11, DDX49, PSMA2, DDB1, GINS1, XRCC6, LYRM4, VPS25, CDC45, EXOSC8, XAB2, TRRAP, NEDD8, PRPF8, POLR1A, SRP54, POLR3H, SEPHS2, PSMB6, CCT4, TRAPPC1, CFLAR, CDK1, GTF2B, YARS2,
PELP1, RPL37, ELP5, RSL24D1, SBDS, RNPC3, U2AF1, RPL18, ANAPC11, SMU1, CHAF1B, CDC16, NUF2, BIRC5, DBR1, CLTC, RFC3, ATP1A1, ETF1, SOD1, METTL16, CPSF4, RBM22, MCM5, LTO1,
SNRPA1, POLR2J, DHX37, PCNA, ATP6V1F, SNRNP25, NUDT21, TRIAP1, PSMB5, SNAPC5, NOP58, RACGAP1, PSMA4, SYS1, ELP6, CKAP5, DPAGT1, RRM1, PDRG1, GPN1, PPP1R12A, SF3B3, POLR3K, NACA, COPB1,
MTBP, RPL27, ALG2, DUT, RPS9, GGPS1, SPC24, PRPF19, LONP1, SCAP, PRC1, MAK16, DDX47, DDX56, CRCP, DDX54, AURKB, SPOUT1, ELP1, RPS29, PAK1IP1, FCF1, SF3B4, HSPA9, SRSF3,
NOP10, SNAPC1, BRF2, RPS13, CDC7, MCM7, BUD31, TIMELESS, COPG1, ELP3, PPWD1, BUB1B, POP5, NELFB, POLR2D, RCC1, PRPF31, SLU7, ALDOA, RPL14, TUBB, RABGGTB, ACTL6A, NDC80, RSL1D1,
DTL, EIF3CL, MCM4, PSMB4, MTOR, SMC4, TOMM22, MED4, CARS1, NHLRC2, HNRNPH1, UTP15, CDC23, TOP2A, VCP, RPL8, TBC1D3H, NUP93, ISCU, KARS1, CTCF, CDK7, ATP6V0B, GTF2A2, BUD23,
NUP43, CDT1, RPS24, RFC2, KRAS, NAA50, WDR18, PSMD13, TUBG1, KIF18A, NOP56, SUPT6H, POLD3, TIMM10, RPLP0, CLP1, RPS6, RPP21, TFRC, NOP2, CDIPT, NFS1, RPL11, SMARCB1, SRSF7,
SFPQ, CDK9, EIF3I, RPL26, ERH, SF3B5, SNRPD2, RPL5, PLK1, RPLP2, COPS6, LRR1, ECT2, PGD, COPB2, PIK3C3, SAE1, CSNK2B, CIAO3, GSPT1, SNW1, CAPZB, RPS19, DHDDS, ILF3,
POLR2B, GEMIN5, RUVBL2, PSMD1, WDR77, SLC39A7, MTREX, CPSF1, SNRPC, TRAPPC11, ACTR2, SNRPG, PSMD4, POLE2, RABGGTA, KIF23, TRAPPC4, PSMD3, TAF1C, WDR7, SEC13, NEDD1, YJU2, COG3, CDC5L,
RPL10A, LSM7, PRPF38A, ECD, POLD1, RPP40, PSMB2, UBTF, PSMA7, LSM8, PSMC3, SBNO1, UBL5, MMS22L, URB1, PMPCA, OSGEP, RBM25, CENPN, PRMT1, ZBTB11, NAE1, NOC3L, PPP4C, SAP30BP,
WBP11, SMG1, SRP72, PDCD2, FBXO5, ARL2, PRELID3B, CCNA2, TICRR, RTCB, MED8, ELOB, METTL14, DDX41, SEH1L, ACTR6, RPL24, IARS1, INTS9, U2AF2, THAP1, ADSL, RPS16, ZNHIT2, TANGO6,
SENP6, ATP6V1A, RPL19, COPA, SEC61A1, MVK, MIS18A, ELL, PCF11, HSPA5, CHEK1, EIF2B1, TUBA1C, DDX10, MARS1, DPH3, EIF2B3, DNM2, TNPO3, WDR55, TAF6, NUP85, CIAO2B, SON, AFG3L2,
CSTF1, PSMG2, MCM2, PSMG4, DHX33, NSF, SNAPC2, RPL13, NDOR1, HARS1, INTS3, NCBP1, SSRP1, ATP6V1G1, HAUS4, RPL3, CDC42, PPP1R8, SSU72, HDAC3, PKM, UBE2N, TOP3A, CTU2, WDR74,
ARIH1, POLE, EIF4A1, UBR4, EMC3, LETM1, TUBGCP5, PPA1, DAD1, SNRNP35, MLST8, SNRNP70, EIF3E, AFG2B, WDR12, SPC25, USPL1, BYSL, CHD4, UTP20, PSMA5, GTF2E1, RPS3, SRSF11, RPAP1,
SRBD1, FOXD4, DYNC1I2, YKT6, CHAF1A, CIAO1, QARS1, THOC7, EIF5, SF3B1, CDK2, PCBP1, TCP1, TRAPPC3, GRB2, ANAPC2, RBBP5, TONSL, UBE2M, HINFP, URM1, RPS28, CDC20, EIF4A3, SF3A2,
NUTF2, DHX8, GAPDH, NOL10, TINF2, HYOU1, SUPT5H, GTF3A, CENPW, RRP12, HEATR1, PWP2, CPSF2, CACTIN, RPL27A, XRN2, SNRPE, POLR2K, ZNF830, IMP4, RPA3, IMP3, PTPA, RPL32, POLR3F,
ZPR1, EXOSC6, EIF3M, UBA2, COPS4, CCT2, DHPS, RPAIN, SDE2, GEMIN6, KRI1, ILF2, COPS3, RPL31, USP5, SRP14, RPP30, PPP6C, EXOSC4, YEATS4, POLR2G, ABCE1, RPTOR, SUPV3L1, ANAPC4,
SNAPC3, CENATAC, WDR75, ATP6V1E1, RPS18, CDC6, MRPL21, CHCHD4, WDR1, PPP1R2, INCENP, DCLRE1B, CFAP298, SMC3, PKMYT1, GMPPB, MMS19, PRPF3, KAT8, EIF3H, PSMC5, PMF1, RPS17, ARCN1, TAF5,
UPF1, CNOT3, GINS3, PGS1, PSMC6, COPS5, NMD3, DYNC1H1, PRPF6, INTS5, SASS6, RBM14, YPEL5, CCDC86, RAE1, RAD9A, CHMP2A, MIS18BP1, RPS14, UFD1, SACM1L, PFDN2, LSM3, CSE1L, RPS27A,
NAA15, RPL18A, TAMM41, ZCRB1, RAD51, RAD21, ACTR1A, VPS41, RBBP8, RANGAP1, PABPC1, PSMD11, NUP88, EIF3D, GINS4, VPS28, PDCD11, PRIM1, GPN2, MIS12, RBM39, GTPBP4, EIF3B, DDX42, TOE1,
SGO1, NCAPD2, GPS1, PHB2, ZMAT5, SYMPK, PYROXD1, GTF2E2, ZBTB35, HAUS5, VIRMA, TRPM7, MED26, SYF2, CIAPIN1, RTTN, PAXBP1, MDN1, GRWD1, RMP64, HMGCS1, POLR1B, ANAPC1, UBE2I, NUS1,
TUT1, FBL, MBTPS1, TUBGCP4, NAT10, MFAP1, EIF1AD, HAUS3, SNF8, VARS1, MED6, SAP18, TARDBP, NCAPD3, RFC5, NOC4L, RPL35, IPO7, ACTB, VHL, SNU13, NRF1, KANSL3, RBM19, RPP14,
DCTN5, SKP2, MED17, TRAPPC8, PCID2, RPS25, PAM16, PHB1, GPN3, AP2M1, EPRS1, THOC5, TERF2, VPS33A, LSM6, CCT8, CWC22, SCFD1, PRPF38B, BOP1, ALG1, HNRNPC, AQR, HNRNPM, DSN1,
EIF5A, PI4KA, NUP133, MAD2L2, XPO5, SNUPN, ELAC2, CCDC174, TBCB, NR2C2AP, CENPK, RRN3, MED1, RRS1, RPS8, RPL17, NOL9, SF3A3, RPL7A, HSPE1, CTR9, RPL37A, POLR3E, SMNDC1, SRRM1,
PES1, PPAN, SLC7A6OS, UROD, VPS18, SGF29, PSMG3, CYC1, TMED7, MNAT1, DMAP1, SFSWAP, GRPEL1, DCTN6, SART3, UBR5, RNPS1, PPP1R15B, SRSF1, NSMCE1, ISY1, FNTB, ELP2, WDR5, CSTF3,
GTF2H4, THOC1, TTC27, WARS1, DNAJA3, TTK, FIP1L1, TSEN54, INTS4, METTL1, RPA2, KRABD5, TAF8, SHQ1, PRPF4, FOSL2, RNMT, HNRNPU, RAD17, CMPK1, TPI1, PMPCB, TBL3, SNRPD3, GNL2,
RPL36, PFN1, NIFK, IPO11, NOP16, PTPN23, TBCD, GEMIN4, BORA, HAUS6, SMG6, UBA3, RBBP6, TTI1, SF3B2, BMS1, TIPIN, ATP6V1D, SNRNP27, ADAT2, EIF4E, FDPS, PLK4, CINP, CDC73,
RPN1, CPSF6, VPS4B, EIF3G, RFT1, RBM8A, TAF7, ENO1, RPE, UPF2, TOPBP1, DNAAF10, PAICS, TPR, EXOSC2, RPL15, POLR2C, RBMXL1, EMC7, KTI12, CRNKL1, AHCY, CEP192, KCMF1, MPHOSPH10,
TUBGCP2, PREB, RPS15, NRDE2, UTP3, FARSA, NCAPH2, NRBP1, RPS3A, GARS1, CFL1, INTS8, PPP1R7, RPL34, MARS2, RIOK1, MSTO1, SUGP1, MED7, DHX15, TOMM40, POLA2, FMC1-LUC7L2, NSMCE3, EP400,
UBE2H, MRPL33, DDX23, GMPS, CDC37, NOP9, SKIC8, TMEM258, TBCA, LSM4, RPS23, PPP1R10, ARMC7, VMA22, CYCS, DENR, NUBP2, MRTO4, POP1, SUPT16H, HYPK, USP8, TMA16, METTL3, ANLN,
NSA2, SRP68, PRMT5, COASY, MED28, DARS1, UTP23, RTF2, EFR3A, UFM1, MCM6, RPL38, MAT2A, EEF1G, ICE2, AFG2A, ATP5F1B, CPSF3, COPZ1, DOHH, YEATS2, URI1, NUP107, PSMB7, CHERP,
PSTK, NXF1, MED22, CCT5, EFL1, CHMP5, PTPMT1, ARPC4, BRD4, WDR24, SLC7A5, PRPF40A, PPIL4, CRLS1, LSM5, PDPK1, INTS7, GNB1L, COPS8, ERCC2, MAGOH, IK, PNPT1, KAT5, USP36,
AP2S1, RPL6, SIN3A, ALG14, POLR1H, RPLP1, LSG1, VMP1, SEPSECS, WDR3, RPF2, TUBGCP3, KIN, ARGLU1, NUCLEOLIN, CMTR1, GTF3C6, PFDN6, INTS14, MAD2L1, KIF18B, CTDP1, DDX24, MRPL57, ARHGEF7,
ATP6V1H, PSMD12, XRCC5, RPS27, TEN1, PSMC2, TAF2, DHODH, PAF1, COQ4, SRFBP1, ANAPC5, MYH9, RPS12, DDOST, VARS2, MTPAP, UAP1, NOP14, ACTR8, VEZT, ZNF207, MOCS3, CHORDC1, EEF1A1,
NAPA, CUL1, EXOSC10, PLRG1, CDCA5, PSMD2, ANKRD49, CUL2, SOD2, MRPL39, NOB1, UBAP1, CENPT, SEC61G, DDX5, HARS2, STX5, PFAS, CSNK1A1, BCLAF1, UBC, RBM28, POLR2F, MYBL2, RBM17,
TLN1, NUP98, MED9, TBCC, HEMK2, NAA20, UBA5, HSPD1, NPLOC4, EXOSC7, OSTC, LARS1, SETD1A, MCMBP, MRPL4, OIP5, COX17, TTC4, AURKA, TIMM44, AHCTF1, PPAT, CDK11A, EEFSEC, KRR1,
PGAM1, EFTUD2, NCAPG2, WWTR1, FARS2, POLR2H, ESS2, PAK2, RPL23A, TMED2, MRE11, BUD13, PPRC1, SART1, UBE2L3, BRIX1, ZNF217, DLG5, MIOS, NPAT, EIF1, ATP6V1C1, NLE1, CXXC1, PABPN1,
ATIC, DDX51, NCAPH, WTAP, ASH1L, BANF1, ROMO1, HIRA, UQCRB, FDXR, TRAIP, INTS1, ORC3, SEM1, HNRNPL, VPS35, RRP15, SLC25A3, NCKAP1, RPS7, NAMPT, KNTC1, EIF6, CNIH4, E4F1,
RAB7A, BRF1, NUP54, VPS13D, THOC3, KNL1, SCD, MRPS6, H3C15, ADSS2, RNF4, HJURP, DPH6, IDH3A, TSG101, DDX11, EIF2B2, CCAR1, PAX8, WDR73, WDR4, ZC3H18, ZNHIT3, COA7, GFM1,
ATP5F1D, IPPK, TFIP11, INTS15, TPX2, RMI1, TUBA1B, EMC1, RICTOR, TACC3, RFC4, LAMTOR3, TUBGCP6, THG1L, PPP2R1A, KATNB1, TARS2, NOP53, RPIA, NAA25, MVD, NFYC, NOL12, TSEN2, POLR3D,
NKAPD1, UQCRC1, RPAP2, CENPA, UQCRC2, ING3, SNRNP48, MED18, STRIP1, SPCS2, PARD6B, TTI2, ORC1, SREBF1, UTP18, MPHOSPH6, ACTR10, PARD3, DIS3, MRPL12, RPS2, VMA12, GPX4, CCT6A, ABCF1,
TELO2, ACIN1, CTNNBL1, DNAJC11, PRP4K, TXNL4B, IARS2, CNOT1, RBBP4, PPIL1, ATL2, SRP9, PHAX, TRAPPC5, ATR, FAF2, EIF4G2, UQCRH, EARS2, PSMG1, AARS2, ZNF407, EXOC5, H2BC11, GTF2A1,
PSMB1, COG2, EIF3F, CTPS1, RPS5, CCNH, UQCRFS1, KDM2A, POLR1E, MCM3AP, PPCDC, MRPL16, EXOSC9, EIF2B4, COX7C, CENPH, SDAD1, INTS6, TIMM9, PKN2, GTF3C1, WDR26, TEX10, BTAF1, NAA35,
YAP1, RBM48, LTV1, SRP19, ZRANB2, MZT1, RPSA, ZC3H8, GBF1, GTF2H3, RPN2, MRPL43, HAUS8, RIC1, IPO9, FAM32A, FPGS, PPP2R3C, CCDC59, MEPCE, PNN, ARHGAP29, SNIP1, PDAP1, STX18,
DOLK, DHFR, ARPC3, RARS1, SF3B6, TWNK, WNK1, RARS2, EXOSC5, DDX59, LARS2, HGS, CFAP20, MRPL14, MYBBP1A, OR4F4, IMPDH2, MED25, DCPS, TTC1, TEDC1, DR1, EEF1E1, FXN, U2SURP,
NVL, SMG5, BDP1, SMN2, NFYB, TOMM20, UNC50, NUP160, ELOF1, NFRKB, CWF19L2, SPDL1, EIF4G1, MRPS7, URB2, REV3L, MRGBP, DCTN2, ZNF638, GFER, TAF10, CCNK, GET3, DDX20, ST20-MTHFS,
MRPL53, EIF4B, PPP2CA, ORC4, MRPL10, IPO13, DNAJC8, MRPS34, TUBE1, PDCL, RTRAF, POLRMT, VPS51, ESF1, MAPKAP1, BANP, JAZF1, MRPS27, H2BC13, NCOA4, OTOP1, TRMT5, NUP214, TRAF2, EXOSC3,
H2BC14, RAB10, SLC7A1, UBA52, RRP7A, CD2BP2, ORC5, PPIE, COPS2, GOSR2, MRPL13, SKA3, PLA2G10, GET1, CSNK2A1, NOL6, E2F3, POLD2, USP34, GTF2H1, SRRM2, RRP1, EMC4, DICER1, MED19,
MRPL45, PRORP, VPS26A, BCS1L, AK6, RGPD6, MAEA, PRRC2A, HSP90B1, CSK, POLR1F, TPT1, WDHD1, RAD51D, SARS2, INO80, SPRTN, RPL7L1, PPP1R11, FAM86B1, SKP1, ACO2, METAP1, NELFA, CHTF8,
NOL8, SRPRA, TAF1B, XPR1, CEP43, TCOF1, GABPA, PPP4R2, POT1, MIMS1, GLE1, MRPS23, NHP2, MRPS5, EPOP, MRPL38, SUMO2, ADAT3, CHCHD1, HECTD1, PHF12, MED21, PPARGC1B, WDR46, SUPT4H1,
ANAPC10, TMX2, JUN, NUP155, IFITM3, TGS1, PPIL2, PRDM10, SNRNP40, WDR70, INTS13, MRPS21, USP37, MRPS18B, TIMM29, EBNA1BP2, TIMM13, TSLIG3B, PELO, ATRIP, NDUFS5, SMARCE1, DNM1L, USP39, NUBP1,
UGP2, WAC, ERBB2, MRPS14, VPS37A, SLC2A1, DRAP1, TIMM23, DDX18, NUP205, RNF40, TSPYL5, ANKRD20A2P, SEC61B, SMC6, ZNF574, ACTR3, CFDP1, RPF1, EPC2, ZW10, GNL3, NOM1, COG4, VPS39,
RNF168, NFKB2, HSPE1-MOB4, DDX27, UMPS, PPIA, EIF2B5, TPRKB, SEPTIN2, PHF23, CEBPZ, COA6, DNAJC9, SRSF10, HSF1, ELOC, LENG8, KANSL1, MRPS24, RPL30, ICE1, MRPL15, NPM1, DCTN3, HSCB,
CYB5B, FAM25G, XRCC2, CCNL1, VPS29, LIN54, WDR59, ATP5F1C, MRPS9, PWP1, NSMCE2, PPP1CB, MED20, RELA, RPAP3, GART, AQP7, BRCA2, MED24, XRCC3, EWSR1, YJU2B, RNASEH2A, ATF4, ZWINT,
SP2, 729574, CUL3, TOP1, LSM11, PSMC1, RRP9, EXOC3, SLC1A5, UFL1, POLG, RIOK2, ZNF559, NUP62, PXN, AGAP6, PFDN1, UBA6, FNBP4, DDX21, NUDC, DDX19A, LCE1C, MAPK1, CENPC,
DAP3, ARID2, POLG2, ALG1L1P, CCNE1, DDX39B, TFB2M, COX6C, RPRD1B, LRP8, ZNG1B, METAP2, SRF, EXOSC1, INTS12, MRPS25, MCM3, SLC35B1, IFITM2, QRSL1, MTG2, GABPB1, GCN1, ATP5F1A, MRPS35,
ATP5MF, STIL, MRPS16, C9orf78, COQ2, TFAM, DHX36, CAP1, MIPEP, TADA3, MRPL49, PTCD3, SRCAP, RFK, ARFRP1, SURF6, CAD, TKT, POLR3C, ATP5F1E, CHMP4B, EEF2KMT, SPTLC1, HSPA14, ANAPC15,
CTDNEP1, TICAM2, GGTLC2, YAE1, SDHAF2, RANBP3, ATP5ME, PTBP1, YY1, GNPNAT1, TEAD1, SPCS3, RAC1, AKIRIN2, INTS10, MYO1H, FBXW11, SEC16A, KANSL2, SLC3A2, ILK, KLC2, CRKL, ZBTB17, NOPCHAP1,
TSEN34, DNLZ, SDHD, TAF1D, GAK, EXOC1, EMC2, SPTSSA, BARD1, MRPS22, HSD17B12, RBAK-RBAKDN, MRPL55, DBF4, CEP85, RCL1, SLC25A26, CNOT2, RNF8, RTF1, SEPHS1, KMT2A, SNAPC4, RHEB, ZNF676,
RIF1, CENPE, GLMN, AATF, MRPL18, DCTN1, RBM4, OGA, LRPPRC, SYVN1, RPL28, CEP131, NELFCD, KIF14, LAMTOR2, CEPT1, INS, NOL11, RPS21, NUDT4, MRPL54, DHX16, JMJD6, KRTAP4-2, RBM42,
COG1, ARPC2, COX19, PDE12, BRPF1, GAR1, PIK3CA, KIF2C, PSME1, RSRC2, SETD1B, PEX1, GTF3C5, COX15, ZNHIT6, NOL7, TRIT1, TRA2B, CTC1, MST1, GJA3, BRCA1, MRPS11, NOTCH2NLA, MED10,
HAMP, SLC35A1, TM9SF2, UXS1, STN1, SNAP23, LAMTOR1, WDR33, COX10, HUS1, DDX52, NAF1, GTF2H2C, SHOC2, TBC1D3B, TUBD1, SRPRB, H2BC6, PCYT1A, SRSF6, LAMTOR4, NDE1, EXOC7, ZNF816-ZNF321P, PPA2,
PIK3R4, DCTN4, SMC5, UNC45A, AGAP5, OR7A17, COX5B, SEC63, ZC3H13, BCL2L1, TBL1XR1, FNTA, POP7, SDHC, MBNL1, MRPL27, FEN1, RAD1, YBX1, ZFP36L1, CBLL1, CMAS, GOLGA6A, MRPL22, SULT1E1,
NCOA5, AAMP, MRPL34, TTF2, PDCD6, SMARCA5, RUMY2, FKBP1A, EGFR, RNASEH2C, DDX6, BNIP1, NDUFAB1, PMM2, MFN2, FAM133B, RNF20, CCT7, MRPL20, CDC40, UBE2D3, HMGN2, YTHDF2, PABIR1, MED29,
TSFM, GTF3C4, PGM3, MRPL23, MRPS12, GTF3C2, NOC2L, NPIPA1, GOLGA6L1, RINT1, ACSL3, RCC1L, BCAR1, MAP3K7, UTP6, CDK12, ERCC3, ZNF492, CTU1, EAF1, TTC14, MRPL32, CYB5R4, ADNP, ATXN10,
EIF3J, TRMT61A, NUP153, UBE2G2, RRAGC, COPE, YTHDC1, COX5A, SARNP, TADA2B, PIP5K1A, DHX9, MRPL2, SAMM50, PRKRIP1, H2AX, BAP1, UQCRQ, MRPL35, ZNF468, WASHC3, APC, RPS19BP1, CCDC106, ANAPC13,
CDC26, HLA-C, DOT1L, SSB, ZNF254, C3orf38, GSTT2B, DIDO1, NPEPPS, PARS2, PSMC4, CLASRP, BCAS2, GTF2F2, GTF2F1, ITGB1, GMNN, NDUFA11, KMT2D, TNNT2, H2BC4, ZNG1C, MCRS1, BUB1, TIPRL,
TRIR, MEN1, ISCA2, GLRX3, TMED10, KIF20B, EXOC4, SLBP, NUMA1, SSBP3, PFDN5, UTP25, LINC03124, PTCD1, SETD2, TXNRD1, RANBP2, CKS1B, DPY30, RPL17-C18orf32, CRIPTO, STON1-GTF2A1L, FECH, H2AC20, ASF1A,
PSMD8, GALP, GADD45GIP1, GTF3C3, TP53RK, PTK2, PET117, INTS2, FERMT2, DHX38, ZCCHC9, LIMS1, TEDC2, DDX28, STARD7, RABIF, BTF3, GOLGA6L6, UTP11, KRTAP5-7, MED16, STAT5A, COX4I1, RPL36AL, TMEM127,
GOLGA8K, PPY, SERBP1, TNPO1, SUDS3, EXOC2, PNKP, MGAT1, FBXL18, GFPT1, MRPL40, RTEL1, TIPARP, WDR25, TEAD3, CNOT9, TADA1, MRPL28, EXOC8, PDCD7, FUBP1, KPNA6, KIDINS220, NDUFAF8, WAPL,
PTPN11, KCTD10, USP17L5, ELOVL1, NUDCD3, ZZZ3, SPATA31A6, YME1L1, MED27, NDUFB10, ISG20L2, TUBB8, MIB1, SKA1, FLCN, TERF1, KHDRBS1, CHD8, MRPS18A, MPI, DDX46, PDLIM7, CCDC93, GEMIN7, SEC62,
NCOR2, TIMM22, PNISR, OR11H1, AASDHPPT, DNAJC19, PSMF1, MRPL41, DNAJC2, NMNAT1, IYD, OST4, HK2, CNN2, MRPS26, LIN52, RPP38, CCNC, MRPS28, OR4N4, MRPS2, TMEM208, TFG, RHOA, STRAP,
OR4F21, POTEG, UGCG, EPN3, ATP5PB, CARS2, CFD, MED31, HNRNPA2B1, THAP12, ARHGAP1, PUM1, MTHFD1, C19orf53, CCNB1, PPP6R3, MRPL36, KDM8, TBCE, H3C13, BRK1, NDUFB3, PRPF39, CDAN1, PEX26,
HMGCR, WASHC5, ABHD13, LSM10, ZFR, ZNF253, RBM15, SRRT, GLRX5, ETFB, NPIPA5, NFIB, ATPAF2, BRD8, FIS1, FH, TRMT6, H2BC15, NBAS, KIF15, RAD51C, COX11, PTTG1, KMT2B, RPL29,
ARGFX, SSBP1, UBXN4, USF2, GTSE1, MED15, OSBP, NSMCE4A, ALG9, CYP2A13, HOXD13, TAF6L, NDC1, CEP152, PYM1, NFKBIB, MSL1, TAF5L, MOG, KLHL11, C1QTNF4, RAC3, DNTTIP2, H2BC3, GPI,
EIF2S2, CYFIP1, COQ5, SSR1, NBPF3, FGFR1OP2, OR2T3, EMC6, SDHA, ANKRD52, ALYREF, MRPS10, CTNNA1, MDC1, STRN, NOLC1, CASZ1, DAXX, DYNLL1, RHOQ, COG7, TM2D2, DSCR4, MAPRE1, ACTR1B,
OR5K2, SPG21, ACTR5, SDHB, BLM, OPA1, ARL4D, TBP, RBM18, OR2T5, CHMP3, ZNF236, NFKBIZ, VPS72, RFC1, SPRING1, CBFB, ZNF335, TADA2A, FOSL1, TAF12, SLC31A1, FTSJ3, CHTOP, NFYA,
AMD1, AURKAIP1, MEAF6, ZBTB7A, GOLGA8R, BRD2, H3-3A, TRUB2, WARS2, ACTG1, FRG2, PBRM1, TMSB10, ATP6V0D1, TP53BP2, ASH2L, LIN9, CNEP1R1, TMEM167A, CHMP1A, PPHLN1, NUP35, RBX1, SDC1, UQCC2,
HSPA13, NUMBL, DNMT1, MRPL19, MRPL17, COG8, GTF2H2, DIAPH3, SET, MRM2, MZF1, ZNF284, DPY19L2, WRAP53, HTT, ODR4, ELF2, CPAP, SOCS3, NDUFB8, PPIP5K2, SAMD4B, ZNG1E, NDUFB4, SUPT20H,
RRAGA, OLFML3, LPA, TBC1D10A, VCL, TRMT10C, TUSC3, TSC22D2, API5, RPUSD4, RREB1, CEP135, EEF1B2, E2F6, UBE2C, PMVK, MTRNR2L8, PCNT, VPS4A, ABT1, NDUFS1, SOX9, TEFM, MRPL3, USH1G,
ZC3HC1, BTBD9, PRPF18, SLC25A10, RNF14, ACD, SNRPA, PSAT1, HIF1AN, TYMS, NUP58, ZNF511, NPB, PEX6, KLF5, TUFM, ESRRA, CLPS, MRPL50, CDC25B, TUBA4A, IL12RB2, RPL35A, ERBB3, NARS2,
POLQ, NPIPB5, VRK1, OR1E2, CSH2, SREK1, ZC3H10, ANKRD17, TUBA1A, NUCB1, COXFA4, MOK, MRPL47, OR4N2, NDUFA6, ASNSD1, NDUFB6, SP3, ABHD17A, OR1D2, MRPL48, SFR1, POMP, ATP5PO, XYLT2,
TRAF3, AKT2, AFDN, NSRP1, TPP2, ZFP90, H1-4, H2AC13, MRPL44, LRRC37A3, MMACHC, DIMT1, HMGB1, BIRC6, FAAP20, DPM1, MRPS31, CENPX, TOX4, UBE2S, TIGD1, CYLD, SAMD4A, KAT6A, VPS54,
CLSPN, ATP5PF, SCRT1

Screen: Cell-essential genes in SNU-8
To identify gene hits at an FDR < 0.05, ORCS estimated FDRs for the CERES Avana dataset using customized gold-standard positive and negative sets of genes. The custom positive set included genes essential in at least 90% of cell lines in both the CERES Avana dataset (PMID:29083409) and the 10 lines included in Bertomeu et al. (PMID:29038160). The custom negative set included genes essential in zero cell lines from one of the two datasets and in <=10% of the other dataset.
Cells: SNU-8 (Ovarian Cancer Cell Line)
Setup: Timecourse, 21 Days
Phenotype: cell proliferation
